CPC016 A549 6H-flumethasone-10.0
Homo sapiens, Enrichr library LINCS L1000 Chem Pert

Set type: genes differentially expressed after treatment with a drug or compound
Resource: https://clue.io/

Up-regulated or higher (122):
- ZWILCH (zwilch kinetochore protein)
- BMP10 (bone morphogenetic protein 10)
- ARHGAP11A (Rho GTPase activating protein 11A)
- MLEC (malectin)
- HUS1 (HUS1 checkpoint clamp component)
- JCHAIN (joining chain of multimeric IgA and IgM)
- TBC1D1 (TBC1 domain family member 1)
- COPS8 (COP9 signalosome subunit 8)
- PPIA (peptidylprolyl isomerase A)
- ZXDC (ZXD family zinc finger C)
- IGKC (immunoglobulin kappa constant)
- ATP6V0A1 (ATPase H+ transporting V0 subunit a1)
- SHTN1 (shootin 1)
- EHD2 (EH domain containing 2)
- PYGL (glycogen phosphorylase L)
- PAX8 (paired box 8)
- NRXN2 (neurexin 2)
- PLCE1 (phospholipase C epsilon 1)
- CCDC144A (coiled-coil domain containing 144A)
- IL13RA1 (interleukin 13 receptor subunit alpha 1)
- IGHM (immunoglobulin heavy constant mu)
- KARS1 (lysyl-tRNA synthetase 1)
- PPFIBP2 (PPFIB scaffold protein 2)
- CYP51A1 (cytochrome P450 family 51 subfamily A member 1)
- TM6SF1 (transmembrane 6 superfamily member 1)
- FBXO9 (F-box protein 9)
- KDM4A (lysine demethylase 4A)
- CDC14B (cell division cycle 14B)
- ITGA4 (integrin subunit alpha 4)
- TNFRSF25 (TNF receptor superfamily member 25)
- DTNA (dystrobrevin alpha)
- TRIM13 (tripartite motif containing 13)
- CADM4 (cell adhesion molecule 4)
- ERG (ETS transcription factor ERG)
- PRKX (protein kinase cAMP-dependent X-linked catalytic subunit)
- ID4 (inhibitor of DNA binding 4)
- CEP104 (centrosomal protein 104)
- EI24 (EI24 autophagy associated transmembrane protein)
- TANC2 (tetratricopeptide repeat, ankyrin repeat and coiled-coil containing 2)
- MYCBP2 (MYC binding protein 2)
- ACD (ACD shelterin complex subunit and telomerase recruitment factor)
- IPPK (inositol-pentakisphosphate 2-kinase)
- ING1 (inhibitor of growth family member 1)
- GJB3 (gap junction protein beta 3)
- TAPBPL (TAP binding protein like)
- IL1R2 (interleukin 1 receptor type 2)
- ITPR1 (inositol 1,4,5-trisphosphate receptor type 1)
- SYNRG (synergin gamma)
- CDH3 (cadherin 3)
- LY75 (lymphocyte antigen 75)
- IGHMBP2 (immunoglobulin mu DNA binding protein 2)
- HAVCR1 (hepatitis A virus cellular receptor 1)
- PSORS1C2 (psoriasis susceptibility 1 candidate 2)
- ZSWIM1 (zinc finger SWIM-type containing 1)
- APMAP (adipocyte plasma membrane associated protein)
- INO80B (INO80 complex subunit B)
- SOS2 (SOS Ras/Rho guanine nucleotide exchange factor 2)
- MARS1 (methionyl-tRNA synthetase 1)
- C1orf35 (chromosome 1 open reading frame 35)
- COCH (cochlin)
- ADAP1 (ArfGAP with dual PH domains 1)
- NPAS2 (neuronal PAS domain protein 2)
- CD4 (CD4 molecule)
- ZWINT (ZW10 interacting kinetochore protein)
- PGAM1 (phosphoglycerate mutase 1)
- BTF3P11 (basic transcription factor 3 pseudogene 11)
- PTMA (prothymosin alpha)
- IGFBP1 (insulin like growth factor binding protein 1)
- DDX4 (DEAD-box helicase 4)
- TJAP1 (tight junction associated protein 1)
- ETF1 (eukaryotic translation termination factor 1)
- RELB (RELB proto-oncogene, NF-kB subunit)
- ZSCAN5A (zinc finger and SCAN domain containing 5A)
- PATJ (PATJ crumbs cell polarity complex component)
- GABPB1 (GA binding protein transcription factor subunit beta 1)
- KIF17 (kinesin family member 17)
- SPICE1 (spindle and centriole associated protein 1)
- POU3F2 (POU class 3 homeobox 2)
- TALDO1 (transaldolase 1)
- KLHL26 (kelch like family member 26)
- CEP76 (centrosomal protein 76)
- CTSL (cathepsin L)
- MOG (myelin oligodendrocyte glycoprotein)
- LAP3 (leucine aminopeptidase 3)
- RPS6KB1 (ribosomal protein S6 kinase B1)
- INF2 (inverted formin 2)
- EPOR (erythropoietin receptor)
- APBA1 (amyloid beta precursor protein binding family A member 1)
- ATOSB (atos homolog B)
- PCNA (proliferating cell nuclear antigen)
- DMWD (DM1 locus, WD repeat containing)
- PNP (purine nucleoside phosphorylase)
- TAF4 (TATA-box binding protein associated factor 4)
- CCNB2 (cyclin B2)
- PLXNB2 (plexin B2)
- PHKA1 (phosphorylase kinase regulatory subunit alpha 1)
- ADRA2B (adrenoceptor alpha 2B)
- WSB1 (WD repeat and SOCS box containing 1)
- COPS7B (COP9 signalosome subunit 7B)
- CPD (carboxypeptidase D)
- CTSE (cathepsin E)
- NPRL3 (NPR3 like, GATOR1 complex subunit)
- TAF6 (TATA-box binding protein associated factor 6)
- KAT8 (lysine acetyltransferase 8)
- ARIH1 (ariadne RBR E3 ubiquitin protein ligase 1)
- NPTN (neuroplastin)
- KERA (keratocan)
- ABCF2 (ATP binding cassette subfamily F member 2)
- DBI (diazepam binding inhibitor, acyl-CoA binding protein)
- IL16 (interleukin 16)
- SIGLEC8 (sialic acid binding Ig like lectin 8)
- USP15 (ubiquitin specific peptidase 15)
- SLC14A2 (solute carrier family 14 member 2)
- KCNQ2 (potassium voltage-gated channel subfamily Q member 2)
- YME1L1 (YME1 like 1 ATPase)
- LIMCH1 (LIM and calponin homology domains 1)
- TCF12 (transcription factor 12)
- HUNK (hormonally up-regulated Neu-associated kinase)
- NPHP4 (nephrocystin 4)
- KCNA3 (potassium voltage-gated channel subfamily A member 3)
- ARFIP1 (ARF interacting protein 1)
- FNDC3A (fibronectin type III domain containing 3A)

Down-regulated or lower (101):
DYNC2LI1, DNAL4, AQP1, PIN1, H3C11, HCG4, PTK2B, FDFT1, ABCA2, FOXG1, GABRA4, ZSCAN16, ATXN7L1, ASGR2, ELK4, CDKN1C, GPATCH8, ADSS2, ERLIN1, ESS2, EHD1, BTC, PLXNA1, ATP2A3, ABCC3,
AOX1, ZNF839, CHD3, ACSBG1, CPS1, ANGPT2, EIF4E2, CCNF, CLN5, RAC2, ADGRB3, ARRB2, NSD2, CDHR1, CRY2, ZPBP, GHITM, PROS1, ABHD5, CIB2, ATP4A, BCL7A, ZYX, DEPDC5, AGPAT4,
F7, EVA1B, AKT1, AMZ2, SH3BP5, APOC4, HLA-DPA1, APEH, GAPDH, ARMC9, CEP135, CASP10, BNC2, CPS1-IT1, SIKE1, ADM, CLDN7, ZNF79, CARMIL1, DSP, ZSCAN12, ZZEF1, ZNHIT2, ZNHIT6, CCR2,
CLN3, CTRB2, SPX, HLA-DRA, CEACAM5, CASKIN2, AK2, ASAP3, CCDC81, BAHD1, ADAMTS2, SSTR3, ALDOB, BBX, DHRS9, ZNF783, NMT1, APBB2, ZNHIT1, B3GALT1, GDI2, DKC1, ARHGAP35, CRYZL1, NR2C2,
NPC1
